# GLI1 HCT116 knockdown GSE56788

Organism: Homo sapiens
Source: Enrichr library RNA-Seq Disease Gene and Drug Signatures from GEO
Set type: genes differentially expressed between conditions of a GEO RNA-seq study
Resource: http://www.ncbi.nlm.nih.gov/geo/

Up-regulated or higher (496):
YWHAQ, PTP4A1, HLA-C, RPS13, H1-0, RCC2, RTRAF, RRP1B, SIGMAR1, LETM1, CSDE1, MAPK1IP1L, RPL36AL, NARS1, CLUH, PLS3, NEBL, NOLC1, TES, SELENOT, H2AZ2, NCOA4, ETF1, BTF3, TCP1,
CLU, GSTP1, RC3H2, POLE3, ARF4, PPA1, POLR3A, SKP1, SEC23A, SH3GL1, SH3GLB1, UHMK1, MT-ND3, ABCF2, RPL18A, CEMIP2, SERPINH1, PERP, MLEC, CTNNA1, UGCG, PNP, COL12A1, PLCD3, THBS1,
CNN2, TRIM25, FTL, S100A6, MYL6, C8orf33, UQCRB, RPS17, TMEM64, RPS27, PAPOLA, PRDX6, RPL9P8, SRP14, SOD1, RPS14, MAP2K3, ACSL4, NAA15, MT-ND5, MAPK1, ANLN, REEP3, RAB21, IST1,
CAV2, PPP2CA, COTL1, MYO1C, SMARCC1, FTSJ3, TOP1, MTOR, ZNF24, MYL9, PPP2CB, YTHDF3, IDI1, DDX18, ATP5MC2, M6PR, RPS26, ERP29, TNFAIP1, RBM8A, SDC4, NDUFB9, HSBP1, RANBP2, NRBP1,
GSPT1, VCP, RPS6, PHB1, MT-ND1, TERF2IP, GAPVD1, LPCAT1, RPS27A, SUPT5H, ST13, G3BP1, BLMH, RPS10, SEC23IP, YWHAG, SERP1, TPM4, PLK2, SLC39A6, RPLP0, DUSP3, GLO1, ARL5B, NSUN2,
SMU1, CANX, TXNRD1, TFRC, UBA52, RTL8C, YBX3, GNAI1, PITHD1, RPL27A, ITGB1, CCDC47, NQO1, DSTN, UBN1, SNU13, WDR77, ADAM10, USO1, EIF1AX, CFL1, SAR1A, ERRFI1, CALM3, RPL24,
DDX3X, MFSD12, RHOB, SMAD5, ZNFX1, RPS5, NME2, HLA-B, FLNC, PSAP, SYNGR2, FTH1, YBX1, PRDX1, TAX1BP1, EIF3M, NPEPPS, FKBP4, TXN, RPS20, PAWR, CTSA, JPT1, EMC10, STK38L,
RPS2, CDK6, IBTK, PPIA, SAR1B, LAPTM4B, SUB1, SFN, APRT, FAU, CFL2, GNG12, EIF2S3, RPS3A, SLC25A3, FLII, NRAS, RPL37A, UBE2K, TMOD3, CMPK1, SQSTM1, DNAJA1, IMPDH2, CTNNAL1,
TRAM1, ASNS, RPLP2, CTNND1, MRFAP1, ALDOA, PRKAG1, PRR13, GMFB, DHRS2, DLD, MTUS1, DNAJC8, ABCE1, CITED2, EEF1G, CNN3, UBA1, MIEF1, IFFO2, URB1, POLG, RPS27L, LRPPRC, PTPN11,
MT-ND6, LAPTM4A, POLR1A, KLHL21, EEF2, ENY2, ATXN7L3B, PTPN14, TEAD1, SEMA3C, CERS2, UBC, VAT1, TRAF4, CPA4, PARK7, EIF3H, SLC2A3, RPS25, RPS19, DYNC1H1, PPP1CC, ZMPSTE24, GALNT1, KRT80,
NFE2L1, RPL10, RPLP1, ARIH1, ALCAM, ARHGEF12, JUN, DIS3, CDC37L1, TRMT10C, CD164, PDCD11, MTPN, EIF3L, ADI1, POLR2B, LIMA1, AHR, RPL39, CTNNB1, SLC16A1, CAMK2D, RPL7, TTLL12, PREB,
FAM168B, RAC1, TPT1, HSPA5, TSPAN13, COXFA4, DUSP5, VMA21, RPS3, TUBB4B, PGK1, C11orf98, CCT2, TAF7, GOT1, BUD23, TOMM34, HADHA, RPS29, EXOC7, NACA, ATP1B3, STMN1, VDAC2, NASP,
ENAH, ELOA, RPSA, CAP1, TMEM123, ODC1, EIF3B, MT-CYB, TSLIG3A, ARHGAP29, PYGB, TWF1, CALR, UQCRC2, HSPA1B, DAZAP2, B2M, DFFA, CYB5R3, ATP5F1B, UBE2D3, NSF, SEC61A1, CCNG1, ANXA5,
ZFAND5, ATP5F1A, HAPSTR1, RPS12, CS, ARL6IP1, PABPC4, RHOC, CYFIP1, PEBP1, OSBPL8, PITRM1, CD81, ESYT1, RPS21, RPL35, TUFM, SERINC5, ANXA1, SELENOI, APEX1, EEF1B2, ZFP91, CCN1, RPL9,
RDH11, TMEM167A, WDR3, SRPRB, ATP5F1E, EIF4A1, NAA50, API5, ALDH18A1, PTDSS1, TMX2, PALLD, PABPC1, ACTR2, BLTP2, TRIM28, HIPK3, PMAIP1, TMBIM6, COX20, PAICS, KRR1, ATG12, AMOTL2, OLA1,
PDZD8, EIF3I, TTC19, CALM1, RNF10, CALM2, AP2M1, QSOX1, MDH1, MT-CO3, S100A10, DDX1, DYNLL2, RRP12, SEC23B, MYL12B, RPS18, TPM2, ANXA3, STRAP, SLC25A6, YWHAB, ADAR, ADIPOR1, CLTA,
EEF1D, RPL11, AHCY, TMED7, ABHD10, RPL30, GHITM, COLGALT1, VAMP3, TNRC6A, DCAF13, AC010970, FBXW2, GLS, DDX5, RPL28, RPL34, RPL27, G3BP2, NME1-NME2, TMEM127, AP3S1, RBM12, YKT6, MTCH1,
CAST, EIF2S1, DSP, TSPYL1, CHP1, HNRNPU, CAV1, GNS, ELOC, RPS15A, TMEM131L, EID1, MAVS, DR1, P4HB, LTA4H, HNRNPA0, KPNA4, MAGEB2, MT-CO2, PLRG1, SMARCD1, SRSF6, RTN4, SMARCA5,
SLC12A2, AP2B1, PPP1CB, AASDHPPT, PSMA4, TJP1, NAP1L1, RPS11, CAVIN1, NMD3, SMS, ATP6V1A, EHD1, LRRC59, PTP4A2, RAB10, EIF4EBP2, NCBP2, TUBA1A, FLNA, RHOA, RPL32, PRKAR1A, YY1, ZYX,
MACROH2A1, RPL14, PPP2R1A, SSR3, ATP6V1G1, DCTN5, CYCS, TNPO2, UBQLN4, SRXN1, LRRC58, SERF2, CCNC, DIAPH1, SMARCE1, KIF1C, H3-3A, HLA-A, PAK2, NME1, WDR1

Down-regulated or lower (497):
ACACA, ACTB, ACTG1, ACTN4, ACTR3, ADAM9, ADGRE5, ADNP, AHCTF1, AHNAK, AIDA, AK4, AKAP12, ALDH1A3, ALYREF, ANAPC1, ANKFY1, ANKRD11, ANKRD27, ANKRD40, ANO1, ANP32A, ANP32B, ANXA2, AP1G1,
AP3D1, ARF3, ARF6, ARHGAP35, ARHGDIA, ARID1A, ASPH, ATAD2, ATF4, ATN1, ATP11A, ATP13A3, ATP1B1, ATP2A2, ATXN10, AURKA, AXL, AZIN1, B4GALT1, B4GALT5, BBX, BCAP31, BCL2L1, BRD2, BRI3BP,
BTBD2, BUB1B, BUB3, BZW1, C1QBP, CALU, CAND1, CAPN1, CAPNS1, CAPRIN1, CAPZA1, CARM1, CBL, CBX1, CBX3, CBX5, CCAR1, CCDC124, CCNB1, CCND1, CCNI, CCNT1, CCT4, CCT5, CCT6A,
CD44, CD9, CDC42, CDC42EP1, CDC6, CDCA5, CDH1, CDH3, CDK1, CENPF, CERK, CHD4, CIAPIN1, CKAP5, CLDN4, CLDN7, CLIC1, CLIC4, CLSTN1, CLTC, CMTM4, CNDP2, CPNE3, CPSF2, CRABP2,
CRK, CSNK1A1, CSNK1D, CSNK2A1, CTBP2, CTDSP2, CTSB, CYB5B, CYC1, CYP24A1, CYP51A1, DBN1, DCAF1, DCAF7, DCBLD2, DDB1, DDI2, DDIT4, DDR1, DDX24, DDX39B, DDX6, DESI2, DHCR24, DHX9,
DLAT, DLG5, DNAAF5, DNMBP, DNMT1, DPY19L1, DSC2, DUSP6, EEF1A1P5, EEF1A2, EGR1, EHBP1L1, EHF, EIF3C, EIF3CL, EIF4A2, EIF4B, EIF4G1, EIF5, EIF5A, ELOVL5, ENO1, ENTREP3, EPCAM, EREG,
ERH, ESRP1, ETV4, ETV5, EVPL, EWSR1, EZR, FADS1, FAM120A, FAM3C, FAM91A1, FANCI, FASN, FAT1, FDFT1, FKBP1A, FSCN1, FUBP1, GALNT10, GANAB, GAPDH, GDF15, GFPT1, GLG1, GNB1,
GNL3, GOT2, GPD2, GPI, GSE1, GTF2I, H2AX, H2AZ1, H3-3B, HACD2, HCFC1, HDAC1, HDGF, HDLBP, HERC2, HIPK1, HMGA1, HMGA2, HMGB1, HMGB1P5, HMGB2, HMGN1, HMGN2, HMMR, HNRNPA1,
HNRNPA2B1, HNRNPA3, HNRNPC, HNRNPD, HNRNPK, HNRNPL, HP1BP3, HS2ST1, HSP90AA1, HSP90AB1, HSP90B1, HSPA4, HSPA8, HSPA9, HSPD1, HSPE1, HSPH1, HUWE1, IARS2, IER3, IGF2BP2, ILF3, INTS1, IPO11, IPO9,
IRF2BPL, ITGA3, ITGB4, ITPR3, ITPRID2, JADE2, KDELR1, KDM3B, KDM5C, KITLG, KPNA3, KPNB1, KRT18, KRT19, KRT8, LARP1, LASP1, LMNA, LMNB1, LMNB2, LSM4, LYPLA2, MAD2L1, MAL2, MALL,
MALT1, MAP4, MAP4K4, MAPRE1, MAT2B, MBOAT7, MCAM, MCM2, MCM3, MCM4, MCM5, MCM6, MCM7, MCMBP, MDH2, MDK, MESD, MET, METTL9, MKI67, MMS22L, MORF4L1, MORF4L2, MPRIP, MRPS18B,
MSX1, MT-ATP6, MT-ND2, MT-ND4, MTHFD1L, MTRNR2L12, MYBL2, MYL12A, NACC1, NCAPD2, NCAPH, NCKAP1, NCOR1, NCOR2, NDUFS1, NDUFS5, NFAT5, NFIC, NFIX, NHLRC2, NOMO1, NOMO2, NSD1, NSD2, NT5E,
NTSR1, NUCB1, NUCKS1, NUDCD3, NUDT21, NUMA1, NUP188, NUP210, NUP50, OAT, OGDH, OTUD4, PABPN1, PARN, PCBP1, PCBP2, PCDH7, PDIA4, PDP1, PDS5A, PEG10, PFKL, PGAM1, PGAM5, PGRMC1,
PHB2, PHC2, PHGDH, PHLDA1, PHLDB2, PKM, PLEC, PLK1, PM20D2, POLR2A, POLRMT, PPIB, PPP2R5C, PPP4R2, PRF1, PRKACB, PRKDC, PRMT5, PROSER1, PRPF4, PRPF8, PRRC2B, PSAT1, PSIP1, PSMC5,
PSMD3, PTGES2, PTGES3, PTGFRN, PTMA, PTMAP5, PTMS, PTPRF, PTPRG, PUF60, PXN, RAB1A, RAB5C, RABL6, RACK1, RAD21, RAD23A, RAD23B, RAI1, RAVER1, RBPJ, RCC1, RDX, RNF187, RPL10A,
RPL13A, RPL15, RPL17, RPL3, RPL37, RPL4, RPL7A, RPL8, RPS15, RPS23, RPS24, RRM2, S100A14, S100A16, SACK1H, SARS1, SAT1, SBF1, SCD, SCNN1A, SDC1, SERBP1, SET, SF3B2, SF3B3,
SFXN1, SHC1, SINHCAF, SLC1A5, SLC20A1, SLC2A1, SLC38A1, SLC38A2, SLC7A1, SLC7A11, SLC7A5, SLF2, SMARCA1, SMARCA4, SMC1A, SMC2, SMC4, SMIM3, SMURF2, SNRNP200, SNX6, SNX9, SOX4, SP1, SPRY4,
SPTAN1, SPTBN1, SREBF1, SREBF2, SRPK1, SRRM2, SSH1, SSRP1, ST14, STAG2, STK24, STMN3, STT3B, SYNCRIP, TAOK1, TBL1XR1, TCEA1, TCF3, TCOF1, TFDP1, TGM2, THRAP3, TLE5, TMED10, TMED2,
TMEM245, TMEM9, TMPO, TNPO1, TOMM20, TOP2A, TP53BP1, TPI1, TPX2, TRIB3, TRIOBP, TRMT112, TSC22D1, TSPAN14, TUBA1B, TUBB, TYMS, U2AF2, UBA2, UBR4, UBR5, UBTF, UHRF1, UNC45A, UNG,
UQCRH, USP22, USP39, VAPA, VARS1, VDAC1, VEZF1, WARS1, WASF2, WBP2, XPO1, XPO4, XPOT, XRCC6, YARS1, YME1L1, YWHAE, YWHAH, YWHAZ, ZFP36L1, ZFR, ZNF148

Study: GSE56788
